CPC018 MCF7 24H-palda-10.0
Homo sapiens, Enrichr library LINCS L1000 Chem Pert

Set type: genes differentially expressed after treatment with a drug or compound
Resource: https://clue.io/

Up-regulated or higher (96):
- MAPKBP1 (mitogen-activated protein kinase binding protein 1)
- HNRNPA3 (heterogeneous nuclear ribonucleoprotein A3)
- CDHR1 (cadherin related family member 1)
- KRIT1 (KRIT1 ankyrin repeat containing)
- ZNHIT1 (zinc finger HIT-type containing 1)
- NKAPD1 (NKAP domain containing 1)
- TAF1A (TATA-box binding protein associated factor, RNA polymerase I subunit A)
- UBR7 (ubiquitin protein ligase E3 component n-recognin 7)
- PPFIBP1 (PPFIB scaffold protein 1)
- ZNHIT2 (zinc finger HIT-type containing 2)
- GHR (growth hormone receptor)
- PTK2B (protein tyrosine kinase 2 beta)
- LRRC15 (leucine rich repeat containing 15)
- ATP6V0E1 (ATPase H+ transporting V0 subunit e1)
- ABI2 (abl interactor 2)
- KHDRBS3 (KH RNA binding domain containing, signal transduction associated 3)
- IL6ST (interleukin 6 cytokine family signal transducer)
- CASKIN2 (CASK interacting protein 2)
- PRY (PTPN13 like Y-linked)
- GTF2H3 (general transcription factor IIH subunit 3)
- AKT1 (AKT serine/threonine kinase 1)
- INVS (inversin)
- ANGPT2 (angiopoietin 2)
- GRN (granulin precursor)
- KAT7 (lysine acetyltransferase 7)
- VCAM1 (vascular cell adhesion molecule 1)
- AASS (aminoadipate-semialdehyde synthase)
- CEP68 (centrosomal protein 68)
- CEP104 (centrosomal protein 104)
- B9D2 (B9 domain containing 2)
- IDH2 (isocitrate dehydrogenase (NADP(+)) 2)
- PLCE1 (phospholipase C epsilon 1)
- HDC (histidine decarboxylase)
- NOTCH1 (notch receptor 1)
- DBI (diazepam binding inhibitor, acyl-CoA binding protein)
- ARHGAP12 (Rho GTPase activating protein 12)
- CACYBP (calcyclin binding protein)
- POLR1HASP (POLR1H antisense, pseudogene)
- H2BC8 (H2B clustered histone 8)
- ZP2 (zona pellucida glycoprotein 2)
- CBLL1 (Cbl proto-oncogene like 1)
- RNF34 (ring finger protein 34)
- LMF2 (lipase maturation factor 2)
- CLCN7 (Cl-/H+ antiporter 7)
- MIA2 (MIA SH3 domain ER export factor 2)
- ARAP2 (ArfGAP with RhoGAP domain, ankyrin repeat and PH domain 2)
- PRPF18 (pre-mRNA processing factor 18)
- CPD (carboxypeptidase D)
- BET1 (Bet1 golgi vesicular membrane trafficking protein)
- ZNRF4 (zinc and ring finger 4)
- PNP (purine nucleoside phosphorylase)
- ABI3BP (ABI family member 3 binding protein)
- GYS1 (glycogen synthase 1)
- GAPDH (glyceraldehyde-3-phosphate dehydrogenase)
- ELK4 (ETS transcription factor ELK4)
- CLU (clusterin)
- CDC45 (cell division cycle 45)
- DAP (death associated protein)
- TJAP1 (tight junction associated protein 1)
- RAD50 (RAD50 double strand break repair protein)
- ZNF839 (zinc finger protein 839)
- JUN (Jun proto-oncogene, AP-1 transcription factor subunit)
- ZNF783 (zinc finger protein 783)
- ZNF84 (zinc finger protein 84)
- DHX38 (DEAH-box helicase 38)
- CAPRIN1 (cell cycle associated protein 1)
- UBQLN2 (ubiquilin 2)
- ZRSR2 (zinc finger CCCH-type, RNA binding motif and serine/arginine rich 2)
- CYP2E1 (cytochrome P450 family 2 subfamily E member 1)
- FBXO24 (F-box protein 24)
- BIRC2 (baculoviral IAP repeat containing 2)
- PDGFRA (platelet derived growth factor receptor alpha)
- RTN3 (reticulon 3)
- ADH5 (alcohol dehydrogenase 5 (class III), chi polypeptide)
- CDKN2D (cyclin dependent kinase inhibitor 2D)
- ZPBP (zona pellucida binding protein)
- KRT31 (keratin 31)
- IL16 (interleukin 16)
- CEP76 (centrosomal protein 76)
- ANXA2P1 (annexin A2 pseudogene 1)
- CLN3 (CLN3 lysosomal/endosomal transmembrane protein, battenin)
- ACOX3 (acyl-CoA oxidase 3, pristanoyl)
- AP2S1 (adaptor related protein complex 2 subunit sigma 1)
- ALDH18A1 (aldehyde dehydrogenase 18 family member A1)
- CDH15 (cadherin 15)
- NPRL3 (NPR3 like, GATOR1 complex subunit)
- ISYNA1 (inositol-3-phosphate synthase 1)
- MBNL2 (muscleblind like splicing regulator 2)
- CSF3R (colony stimulating factor 3 receptor)
- NAXD (NAD(P)HX dehydratase)
- NRIP3 (nuclear receptor interacting protein 3)
- CACNA1D (calcium voltage-gated channel subunit alpha1 D)
- IFT122 (intraflagellar transport 122)
- ENSA (endosulfine alpha)
- PTN (pleiotrophin)
- C5 (complement C5)

Down-regulated or lower (36):
ACSBG1, ANKLE2, ATP6V1D, BCL7A, CADM4, CAPRIN2, CD164, CEBPE, CENPS, CEP135, CHKA, CNTNAP1, CSNK1A1, DAXX, DDR1, DEGS1, DNAJC1, EED, EIF4EBP1, ESRRA, FAM149B1, FERMT2, FGF18, FKBP4, FXYD3,
GDF2, GMIP, GUCY1A2, H2AC6, NOP14-AS1, NRSN2, NRTN, PTPRC, RRS1, SACK1E, STAT5B
